Organism: Homo sapiens
Source: Harmonizome dataset Tahoe Therapeutics Tahoe 100M Perturbation Atlas
Set type: drug perturbation
Association: gene-drug perturbation associations by differential expression of gene following drug perturbation
Measurement: gene expression by RNA-seq

Increased expression (100):
- LMO7 (LIM domain 7)
- DLG1 (discs large MAGUK scaffold protein 1)
- FUT8 (fucosyltransferase 8)
- FNDC3B (fibronectin type III domain containing 3B)
- INPP4B (inositol polyphosphate-4-phosphatase type II B)
- ASPH (aspartate beta-hydroxylase)
- F3 (coagulation factor III, tissue factor)
- FN1 (fibronectin 1)
- MAML2 (mastermind like transcriptional coactivator 2)
- GPRC5A (G protein-coupled receptor class C group 5 member A)
- AHNAK (AHNAK nucleoprotein)
- MACF1 (microtubule actin crosslinking factor 1)
- ITGA2 (integrin subunit alpha 2)
- ANLN (anillin, actin binding protein)
- DAPK1 (death associated protein kinase 1)
- DPYD (dihydropyrimidine dehydrogenase)
- DDX60 (DExD/H-box helicase 60)
- ITGB1 (integrin subunit beta 1)
- CD2AP (CD2 associated protein)
- IGFBP3 (insulin like growth factor binding protein 3)
- PGK1 (phosphoglycerate kinase 1)
- CANX (calnexin)
- EZR (ezrin)
- RNF213 (ring finger protein 213)
- SKAP2 (src kinase associated phosphoprotein 2)
- TPM4 (tropomyosin 4)
- PLEKHA5 (pleckstrin homology domain containing A5)
- ZBTB20 (zinc finger and BTB domain containing 20)
- ZFAND3 (zinc finger AN1-type containing 3)
- LDHA (lactate dehydrogenase A)
- LPP (LIM domain containing preferred translocation partner in lipoma)
- DST (dystonin)
- SPTBN1 (spectrin beta, non-erythrocytic 1)
- DSG2 (desmoglein 2)
- MEF2A (myocyte enhancer factor 2A)
- PLAT (plasminogen activator, tissue type)
- PARP14 (poly(ADP-ribose) polymerase family member 14)
- RAD51B (RAD51 paralog B)
- ADGRF1 (adhesion G protein-coupled receptor F1)
- PCBP2 (poly(rC) binding protein 2)
- MX1 (MX dynamin like GTPase 1)
- TTC3 (tetratricopeptide repeat domain 3)
- CALR (calreticulin)
- MBNL2 (muscleblind like splicing regulator 2)
- YWHAZ (tyrosine 3-monooxygenase/tryptophan 5-monooxygenase activation protein zeta)
- MUC16 (mucin 16, cell surface associated)
- MAP3K13 (mitogen-activated protein kinase kinase kinase 13)
- ENO1 (enolase 1)
- MECOM (MDS1 and EVI1 complex locus)
- CCNY (cyclin Y)
- MBOAT2 (membrane bound glycerophospholipid O-acyltransferase 2)
- SORBS2 (sorbin and SH3 domain containing 2)
- ADAM10 (ADAM metallopeptidase domain 10)
- FNIP1 (folliculin interacting protein 1)
- EPS8 (EGFR pathway substrate 8, signaling adaptor)
- P4HA1 (prolyl 4-hydroxylase subunit alpha 1)
- LIMCH1 (LIM and calponin homology domains 1)
- ARHGEF3 (Rho guanine nucleotide exchange factor 3)
- THSD4 (thrombospondin type 1 domain containing 4)
- GBE1 (1,4-alpha-glucan branching enzyme 1)
- DSPP (dentin sialophosphoprotein)
- FLNB (filamin B)
- RBM47 (RNA binding motif protein 47)
- ASAP2 (ArfGAP with SH3 domain, ankyrin repeat and PH domain 2)
- PLOD2 (procollagen-lysine,2-oxoglutarate 5-dioxygenase 2)
- TMF1 (TATA element modulatory factor 1)
- IGF2BP3 (insulin like growth factor 2 mRNA binding protein 3)
- CD55 (CD55 molecule (Cromer blood group))
- ITGB6 (integrin subunit beta 6)
- ERO1A (endoplasmic reticulum oxidoreductase 1 alpha)
- PKM (pyruvate kinase M1/2)
- PLEKHA7 (pleckstrin homology domain containing A7)
- ITGA6 (integrin subunit alpha 6)
- NHS (NHS actin remodeling regulator)
- ARHGEF28 (Rho guanine nucleotide exchange factor 28)
- PRELID2 (PRELI domain containing 2)
- RIOK3 (RIO kinase 3)
- SLCO3A1 (solute carrier organic anion transporter family member 3A1)
- SERPINB1 (serpin family B member 1)
- HPS3 (HPS3 biogenesis of lysosomal organelles complex 2 subunit 1)
- TMOD3 (tropomodulin 3)
- DDX60L (DExD/H-box 60 like)
- PAN3 (poly(A) specific ribonuclease subunit PAN3)
- PATJ (PATJ crumbs cell polarity complex component)
- AKAP13 (A-kinase anchoring protein 13)
- MUC4 (mucin 4, cell surface associated)
- EHBP1 (EH domain binding protein 1)
- KDM2A (lysine demethylase 2A)
- TNIK (TRAF2 and NCK interacting kinase)
- COL17A1 (collagen type XVII alpha 1 chain)
- DGKH (diacylglycerol kinase eta)
- PLAC8 (placenta associated 8)
- BMPR2 (bone morphogenetic protein receptor type 2)
- AKT3 (AKT serine/threonine kinase 3)
- TPI1 (triosephosphate isomerase 1)
- TMEM123 (transmembrane protein 123)
- MYOF (myoferlin)
- EXOC4 (exocyst complex component 4)
- LRBA (LPS responsive beige-like anchor protein)
- SULF2 (sulfatase 2)

Decreased expression (100):
GAPDH, TPT1, RPS6, ABTB2, DCBLD2, RPL35A, RPL23, RPS8, RPLP1, NEDD4L, ACTG1, EIF1, RPL12, RPL19, NCEH1, RPS13, RPL34, RACK1, RPS15, LAMA4, WWC1, PTMA, RPS19, ETS1, RPS21,
TJP1, RPL28, MT2A, RPS24, HLA-B, ANKRD33B, HIVEP2, RPL30, BIRC3, RPL37, TSC22D2, RPL8, RPS23, HMGA1, RPL26, RPL37A, LOC112694756, LOC102724023, RPL31, RPS3, RPLP2, FTL, HSP90AA1, RPL11, RPL9,
THBS1, FAM3C, TM4SF1, RPS27A, RPS28, RPS29, GPHN, RPL5, RPL32, RPS25, RPS5, NFKBIA, IL1RAP, BRD2, PHLDB2, DDX5, TMSB10, RYBP, RPS14, HLA-C, NFKB1, RNF19A, RPL38, RPS27, RPS16,
RPL17-C18orf32, SMURF2, SENP5, B4GALT5, RPS20, WWTR1, RPL27, TAF1D, IRF2BP2, MYO6, RAB7A, RPL36, RPS17, SIK3, GPBP1, TP53BP2, NAP1L1, H3-3B, G0S2, RHPN2, RPL35, S100A10, RPL36A, S100A9, RPLP0

Gene set: Sivelestat (sodium tetrahydrate)_Panc 03.27
Sivelestat (sodium tetrahydrate) perturbation in Panc 03.27 cell line (Tahoe Therapeutics)
